Organism: Homo sapiens
Source: Enrichr library Diabetes Perturbations GEO 2022
Set type: genes differentially expressed in disease samples or models against controls
Resource: https://appyters.maayanlab.cloud/#/Gene_Expression_T2D_Signatures

Up-regulated or higher (209):
LGI1, PDE5A, ATP2A2, FMN2, NRXN1, CFAP97, ERICH3, GDAP1L1, SLC38A4, DPP10, PRLR, VSTM2L, SATB1, CPEB1, FFAR1, SLC37A4, RPP25, GCGR, GAD1, NUDT10, EDIL3, CABP7, TRPM5, TSHZ1, SYT13,
CNTNAP2, ST8SIA5, ZDHHC2, PRKAR1B, DDX31, PAPSS2, NDST4, GBP2, OCIAD2, ATP2A3, P2RY1, DNAJC24, ADGRL3, KCNH5, TMEM50B, MUC16, BNC1, GLP1R, KCNF1, TH, CDHR1, ADORA1, ARHGAP36, UCN3, FAM107A,
DAPL1, ITPKB, VWDE, NOL4, STARD6, LRRN1, CNTN1, EYA1, SRGAP1, GIPR, GLRA1, SLC9A7, ENO2, MAFA, DGKG, PPP1R1A, MCOLN3, TMEM229B, NPAS4, BACE2, HSPA12A, SPOCK2, SLC4A7, TTC28, ICA1L,
RCAN3, PRDM1, UPK1B, SLC30A8, STXBP5L, FGGY, FAM135B, GALNT18, CSMD2, RETN, PAPPA2, NKX6-1, USH2A, SYT14, HMGCLL1, BAIAP3, B3GALT5, RBP4, GALNT14, GALR1, PHACTR1, ADORA2B, GRIN1, GJD2, MRAP2,
LRP8, NT5DC2, PEG3, KCNMB2, SPOCK1, B3GALT2, CFD, ZDHHC22, ROBO2, CHD7, ADIPOQ, ALDH3B2, CORO2B, PDPN, FFAR2, CNTFR, STXBP1, KCNG3, NNAT, RARRES1, MAOB, CACNA1C, MAST1, ELOVL4, DOC2B,
PCDH15, DACH1, TMIGD3, TMEM108, SLC7A2, PGAP1, ACLY, SPC25, ANXA9, CHST4, DLGAP1, TNR, ST8SIA1, KCNJ12, NRCAM, SORL1, CCND2, SCEL, SYN1, CDH8, CD109, OGDHL, SDK2, CIDEC, IFT81,
PRKCB, MLPH, CLEC4D, FAM151A, PPP1R17, UPK3B, SLC35B4, CYP2E1, ROBO1, ELOVL5, RIMS3, USP51, PRSS53, FKBP1B, ACTR3B, SYTL4, AGT, RASGRF1, SLC2A13, MSLN, ERICH6, NUP93, NELL1, PTPRZ1, PDX1,
TMEM59L, ANGPTL7, RGS7, ABCD2, ANXA8, MNS1, MMD, COX6A2, G6PC2, SV2A, SPHKAP, KLHL32, CAMK2N1, SLITRK6, SSTR3, FBP1, GPR158, TMEM150C, FHDC1, VDR, PPIL6, PCSK1, INSRR, SYT11, SLC2A2,
CHRNA4, SLPI, GPRC6A, GPM6A, FRMD5, BHLHE41, VSNL1, PRKCA, TMEM215

Gene list: GSE47504 Pdx-1 Mm Chip Islets
Study: GSE47504
